# CPC005 A375 24H-pac 1-10.0

Organism: Homo sapiens
Source: Enrichr library LINCS L1000 Chem Pert
Set type: genes differentially expressed after treatment with a drug or compound
Resource: https://clue.io/

Up-regulated or higher (181):
ABCA4, ABCA5, ABCA6, ABCC6, ACAA2, ADAM28, ADAMTS7, AFF1, AKAP13, AKR1B1, AKT1, ALDH4A1, ALDH7A1, ALG12, ALG8, ANK1, ANKRD26, APBA1, APOE, ARHGAP19, ARHGAP22, ARHGEF3, ARIH1, ATG5, ATOSB,
ATP11B, ATP2B1, ATP6V1D, ATRX, ATXN2L, BAP1, BFSP1, BIRC2, BMP10, BRAP, BRD3OS, BTBD3, BTF3P11, BZW1, C5, CALM3, CAPG, CARHSP1, CASP5, CBFA2T3, CCDC144A, CCL25, CCND1, CCNF, CCR9,
CD300A, CDC40, CDC42EP1, CDKN2D, CEP164, CEP170, CEP76, CHP2, CLDN15, CLEC4A, CLN8, CMAHP, CNMD, CNTN2, COL1A1, COLGALT2, CORIN, CPD, CRISP1, CTBP2, CTSS, CYP51A1, DCAF11, DCAF6, DDX31,
DGAT1, DHX9, DKK3, DMWD, DTNA, DTX2, DYNC1LI2, ENDOU, EPM2A, EPOR, ERG, EZH2, FCER1G, FLJ42627, FOXN3, FOXRED2, FSCN1, GABRB3, GADD45B, GAPVD1, GHR, GJB3, GNAZ, GPATCH1, GPC4,
GRN, GTF2H3, GUF1, GZMA, HADH, HAVCR1, HIGD1B, HIGD2A, HLA-F-AS1, HLF, HOMER2, HUS1, IFNW1, IFT122, INF2, ISYNA1, ITGA7, ITGB1, ITGB1BP1, ITPR1, JPT2, KARS1, KCND3, KCNJ3, KDELR2,
KDM3A, KIAA0894, KIF2C, KIF5C, LAMB4, LDAH, MAPRE3, MATCAP2, MNAT1, MPZL1, MTERF3, NFE2L1, NKAPD1, NOSIP, NR0B1, NR0B2, NR4A3, OR7A5, PAX4, PDGFRL, PGAM1, PGGHG, PGGT1B, PLCE1, PLS1,
PPP2R5D, PROM1, PRPF18, PTN, PTPN12, PTPN21, RANBP9, SCRN1, SEC23A, SHTN1, SIGLEC8, SLC14A2, SMC1A, SMNDC1, SPICE1, SSBP2, SYDE1, TALDO1, TANC2, TANK, TAOK1, TAPBPL, TCERG1, TCP10L, TLCD3A,
TMEM156, UBQLN2, UGT8, ZNF273, ZNF335, ZNF646

Down-regulated or lower (125):
ABCD1, ACKR4, ACOT13, ACOT7, ACSBG1, ACTR5, ADCK2, ADCY1, ADCY2, ADD3, ADGRA2, ADO, AFDN-DT, AGBL5, AHCYL2, AJAP1, ALDOB, AP3S2, APAF1, APPBP2, ARHGAP25, ARHGEF40, ARL3, ASB1, ASGR2,
ATF7IP, ATP5MJ, ATP6V0C, ATP6V0E1, ATP6V1D, ATP8A2, ATP8B4, BABAM2, BCAT1, BEND5, C6orf47, CABP1, CACNA1I, CACNA1S, CADM4, CALM1, CALML5, CAMSAP2, CAPRIN1, CASK, CASKIN2, CASP3, CAT, CCL22, CCZ1,
CD84, CDC123, CDC14A, CDH4, CEBPB, CEP170, CHL1, COL4A6, COL5A1, COLEC11, COPB2, COX15, CSGALNACT2, CYP2D6, DAXX, DKC1, DLX4, DNAJC1, DRG1, DYNLL1, EBP, EGFL6, EGFR, EID1, EIF4EBP1,
ELMO1, EPHA4, EPHB1, ESRRA, FERMT2, FLAD1, FLJ11292, FN1, FXR1, GAPDH, GPX7, GTF2A1, GTF2H4, GUCY1A2, H2AC8, H2BC8, HMG20B, HROB, HSPH1, IDH2, IKBKE, INPP1, KCND3, KIFBP, LOC100170939,
LSR, MELK, METTL4, NGRN, NOC2L, OXCT1, PCM1, PLEKHJ1, PPIG, PRSS23, PSME2, RALB, RETREG2, RNMT, RPAP1, RPN1, SACK1E, SPR, ST3GAL5, STAT5B, TEX41, TFDP1, TM9SF3, TPD52L2, WASF3
